Organism: Homo sapiens
Source: Harmonizome dataset LINCS L1000 CMAP CRISPR Knockout Consensus Signatures
Set type: gene perturbation
Association: gene-gene associations by differential expression of gene A following perturbation of gene B
Measurement: gene expression by L1000 assay

Increased expression (250):
HOPX, GNAS, DNAJA3, PLK1, C7, CHST15, ABHD4, MEF2C, MSLN, NPTX2, EEF1A2, COL4A3, TNNT1, PDLIM2, CA2, ADGRG6, XIC, DHRS2, TNNC1, CYRIA, BLNK, PXDN, SLPI, CIAO3, LCP1,
LMO2, GRB14, KLHL41, CLIC5, H1-10, CLU, SHMT1, CLC, S100A8, COQ8A, RNASE2, ELANE, CSRP3, XPO7, USP13, TMEM45A, PKIA, MYOT, GSTM3, TMSB15A, SDC1, ABLIM1, IDH2, IMPA2, PPIF,
BST2, CRP, PTPN13, VNN1, FCN3, RYR1, H1-0, FOXO1, SLN, CAB39, TNNC2, MYL2, SCAND1, GLDC, MYL1, ENO3, VSIG4, AMIGO2, HYAL1, MN1, SUPV3L1, ACTA1, CKM, YTHDF1, RAF1,
ZNF512B, ATP5F1D, LRRC17, ADCY9, ID1, PEG3, BMP2, TLR4, TNNI1, SLC38A1, PRMT1, NR2F2, COLEC11, MYOM2, EHHADH, LRRC2, CD55, CARHSP1, ALDH4A1, DCN, KCTD12, NXN, CDV3, RASSF2, TLCD3A,
PDE10A, HHEX, SOX11, SLC2A10, TMEM100, PNMA2, MAP3K7CL, CAV2, F13A1, CFI, CA3, IL18, ARHGAP29, PLAAT1, OAZ1, CFD, CSF2RB, BAD, JADE1, GPX1, NFIB, DSE, S100A10, GRHPR, GPX3,
CPS1, AKR7A2, TNNI2, CRK, TIMM22, TNFRSF10B, CTNND1, RAB13, RTL8C, SCEL, SDC4, IRAK1, MS4A4A, PPP2R2B, CSF3R, LIMCH1, MYH2, MMRN1, LONP1, DEFB1, BMP6, PLAAT3, TLE4, IL13RA1, FLRT3,
LAT2, GSTA1, SMPX, CNR1, GAS1, CILP, CDIPT, AMPD1, JADE3, LRP1B, ECHDC3, SYNPO, GANAB, PLLP, DIAPH1, NGRN, MTF2, PUF60, DRAM1, ANXA6, JTB, ARHGEF10, SRM, PRDX1, VPS72,
IL32, RAB11FIP1, EEF1D, CLIC3, CAPN2, ADI1, RUNX1, CLEC11A, MB, SYT17, SORBS3, MACROD1, MARCO, PBX1, MKNK2, CYBA, PMM2, CHST3, SGCE, PTBP1, PIK3C2B, DEPP1, GEMIN4, TPM3, RABEP2,
C1R, OSMR, PIN1, CDH13, PAPSS2, KAZN, ERG, SULT1A1, ZBED2, ARID4A, ACD, CPNE1, MSL1, HYOU1, SEC61A1, U2AF1, INHBE, ANXA3, METRN, SLC2A5, C9, MYOZ2, AMOTL2, ANO1, ALDH8A1,
ADISSP, THBS4, OBSL1, EMP2, SLC43A3, ARL6IP1, CXCL12, RAPGEF4, CCDC102B, HELLS, ACTN2, WASF1, SYNPO2L, KRT7, MGRN1, ATP2A1, MRPL12, HERC5, MBL2, NLGN4X, COQ9, MAFB, IER2, GATA6, VCP

Decreased expression (250):
CHP1, SNAP25, RPS4Y1, LEF1, PIP, IKBKE, COL6A3, TRIB2, LPXN, LTF, SRC, YWHAH, AKR1C3, COL1A2, POSTN, KDM5D, CNN1, CXCL8, TNFSF10, COL4A5, PLAT, SERPINA1, HAT1, CDC42EP3, PTPRN2,
ENO2, NEFH, CHGB, SERPINF1, STMN2, CST1, NTS, CEACAM5, THBS1, TMEM158, LGALS3BP, ENPP2, SCD5, PSMD10, TNC, PIGR, CXCL3, GCLC, INHBA, CD177, MSMB, CES1, MLPH, CREB3L1, KRT5,
FUT8, TRH, STEAP1, TGFBI, MAP2K6, RGCC, CDKN2A, GRIA2, CEACAM1, TFF3, WFDC1, TIMP3, ALDH3A1, SPRY2, MICAL2, PRUNE2, IDO1, EPHB6, GPX2, OGFRL1, GALC, CD48, EIF1AY, SAT1, CEP15,
HK2, ARL4A, VSNL1, RGS10, GPA33, ZNF589, TXN, VIM, SORD, HOXB2, FXYD3, SMYD2, ICA1, H2BC9, CTNNB1, TMC6, SERPINI1, CHRNA3, MAD2L1, CD38, APOBEC3B, H2AC6, TRPV2, ATP6V1D, H1-2,
A2M, AKR1C2, BAMBI, KAT6B, SAMM50, CD3D, LTBP1, FN1, IKZF1, ENC1, GDF15, CHST2, BIK, CXCL11, CD96, PDCD10, CTSZ, OAT, COXFA4L2, CGRRF1, TUBB2A, QDPR, WFDC2, FBLN1, WNT5B,
KLK6, APOBEC3G, SDHD, WSB2, CFB, EGLN3, PLCB4, NQO1, AKR1C1, APOD, MPC2, SAR1B, SCD, BAG2, FCGBP, TFDP2, ENPP1, NTRK2, ACTG2, EPCAM, MMP12, RUBCNL, SDHAF3, CNTNAP2, DENND1C,
SERTAD2, LGALS2, NIBAN1, DUSP10, OLFM4, CD8A, PER2, FAIM2, ADH5, CST4, SPATS2L, MMP11, PIR, CLCA4, NPM3, CA14, SSB, HPGD, LOXL1, RSRC1, SKIC3, QPCT, IL2RG, AK4, SLC44A4,
CXCL1, P2RX5, WEE1, GUCA2A, MARCHF6, HIRA, VEGFA, TIAM1, CD1B, CD248, NOTCH3, UFD1, COG5, SMYD3, NFE2L3, CTSW, CD1A, RNF19B, EMC2, DIPK1A, SSX1, CXCL10, DHDDS, SFRP1, RHOB,
H2BC5, TSPAN6, CA11, P2RX4, SOX9, BNIP3, SSBP3, JAG1, SLC1A3, OPHN1, NEO1, ZFP36, PCOLCE2, CARTPT, CXCR4, NOX1, LPAR6, KRT19, CNPY3, PSMC6, KCNMB1, HOXB7, IGF2BP3, BCL2A1, STC1,
NDUFA6, TLK1, CTSK, EIF3M, MUC5B, CHST1, NAAA, CLDN3, ADAMTS1, GGT1, DUSP5, TAPBPL, RIMS3, PLA2G7, CALML3, COL15A1, SH3BGRL, MAP1A, NPTN, MYCN, PGAM1, PAGE4, SNAI2, TMED7, GALNT7

Gene set: UCN
urocortin. This gene is a member of the sauvagine/corticotropin-releasing factor/urotensin I family. It is structurally related to the corticotropin-releasing factor (CRF) gene and the encoded product is an endogenous ligand for CRF type 2 receptors. In the brain it may be responsible for the effects of stress on appetite. In spite of the gene family name similarity, the product of this gene has no sequence similarity to urotensin II. [provided by RefSeq, Jul 2008] (NCBI Entrez Gene Database, 7349)
Link: https://ncbi.nlm.nih.gov/gene/7349
